Igf1R Raf1 G12V Samples GSE83083 1
Homo sapiens, Enrichr library RNAseq Automatic GEO Signatures Human

Study: GSE83083
Set type: genes differentially expressed between conditions of a GEO RNA-seq study

Up-regulated or higher (250):
SH2D3A, RAP1GAP2, MYH9, CXCR1, SH3TC2, PDGFB, ARFGAP3, CDC45, FAM3C2P, IRF2BP2, TSC22D2, ASAP2, SERPINF2, HOXB3, MICAL2, ST3GAL4, ITGB3, TRIOBP, KLF6, DUSP4, TNS4, BCAR3, WIPF1, KRT80, CDCA7L,
ANO4, DIRAS3, ENTPD8, PHF19, GABRA2, MUC20, KRT8, ROBO4, PITPNC1, PRDM8, SPP1, FUT3, STX1A, CD180, PLEKHH1, A4GALT, USP53, PRUNE2, RASSF3, UCK2, LXN, ECT2, CRHR1, DAB2, IDI1,
CEACAM6, TRPV4, SSTR1, SEC24D, SHANK2, NR4A2, TMEM184B, ATG16L1, CBLC, CCNA1, SERTAD4, KLHL42, ETV4, DPYSL2, AQP5, PDLIM7, OLAH, LRRFIP1, SCGB2A2, CLMN, ANKRD27, RAET1L, MILR1, PHC2, HS3ST2,
VASP, S100A4, SLC35F3, LBH, TMEM213, SLC25A24, RTKN2, BRIP1, MAP3K9, DIAPH3, HERPUD1, RAB17, ILK, MGP, KPRP, SNTB1, TTYH1, DEPP1, PKP2, ACTN1, ADGRF1, PPP3CA, SMURF2, DCAF7, GARRE1,
SEC23A, SACK1A, CHST6, AURKA, PALLD, SLC20A2, EVI5, PGM2L1, ACOT9, CARD11, KIF23, ST3GAL5, PDLIM5, SPON1, AVL9, SLC16A3, ARHGAP18, UBASH3B, PLEKHB1, CLDN7, PYGB, SMTN, SYTL5, WDR62, HYI,
POFUT4, EVA1A, CDK7, EPS15, PAEP, CEP170, CD14, PSME4, STX2, MCM10, PADI1, ZBED2, ARL4C, MAP1B, PMP22, FIBCD1, GNE, FRMD3, RAD51AP1, PRPSAP1, IFFO2, SRMS, SOX10, ATP6V0A4, LYZ,
KRT18, OXGR1, MYO1E, HID1, CAST, EHD1, DNAJB9, NACAD, DENND2B, CX3CL1, SLC1A1, WFDC3, ENTPD6, CCN2, CCN1, DNAH11, PDGFA, SLC13A5, MYADM, LIMA1, IER3, PADI2, SPOCD1, KCNK17, LY6K,
MYEOV, ZBTB10, SLC35C1, PRRC1, NIBAN2, CXCL17, LRCH1, TRPC1, LCP1, CAPN2, NEDD9, CALB2, TAOK1, PDE1C, TRIM47, SHC4, PTPN12, F3, ERBB2, MTAP, E2F7, CHEK1, NET1, CDH4, CMTM7,
GFPT1, FOXP1, FAM3C, ANKRD52, IRS2, CSGALNACT2, ZXDB, GLB1L2, RASA3, S100B, ZNF165, PLK1, ANXA6, EEF1A2, MYH16, RPSAP52, PTK6, ATP13A2, RASA1, B3GNT3, DUSP10, LRCH3, SMG9, PNMA2, PGM3,
ARHGAP12, ZBTB38, NR1D1, DDAH1, ZFP28, IL18, MAFF, KCTD14, SBSPON, LPAR2, NTNG1, SNX9, TSPAN18, CKAP2L, APAF1, ZPLD1, DOK7, WNT7A, ETV1, POU2F1, STC1, GPR180, ISG20, TSPAN2, SPRY2

Down-regulated or lower (250):
ABHD4, ABTB2, ADAMTS9, ADAR, ADM, AKR1B1, AMACR, AMMECR1, AMOT, ANKFY1, ANKRD13A, ANKRD65, AOPEP, APBB2, APOL6, ARHGAP28, ARHGEF37, ARID1B, ARRDC4, ASAP3, ATF7IP2, BEND4, BICD2, BRINP1, BRMS1,
BST2, BTG3, C10orf67, C21orf91, CA2, CASK, CASP1, CASP10, CBR1, CCDC88C, CCL2, CERS4, CFB, CIPC, CLASP1, CMKLR2, COBLL1, COQ7, CROT, CXCL14, CYB561A3, CYLD, DACT1, DAPK1, DDX60,
DHX58, DIO2, DIRAS1, DLC1, DNAI3, DNAJA1, DNAJA4, DNAJC6, DOCK3, DTX3L, DTX4, EAF2, EFCAB7, EIF2AK2, ELAVL2, ENGASE, EPGN, EPHA3, EPSTI1, ERVK3-1, ESR1, ETV7, FAM110B, FAM171B, FAM25G,
FBXO22, FBXO42, FBXW10B, FBXW2, FIBIN, FLNC, FNIP2, FOSL2, FRMD4A, FSTL4, GASK1B, GCSAM, GNAL, GRAMD2A, GRHL3, GRK3, GSTA4, GTF2IRD2B, H2BC8, HERC5, HMGN3, HS6ST1, HSPA1A, HSPA1B, HSPA6,
HSPA7, HSPH1, IFI44, IFI6, IFIH1, IFIT1, IFIT5, IFITM1, IFITM3, IL12RB2, IL20RB, IL32, ILRUN, INKA2, IPPK, IQSEC2, KCNJ12, KCNJ5, KITLG, KMO, LAYN, LDB1, MAP3K12, MARVELD3, MPP7,
MR1, MTSS2, MTUS1, MX1, MYLIP, MYO18B, N4BP1, NAP1L2, NAV2, NCDN, NDUFA13, NEK9, NFATC3, NFIA, NINJ1, NOD2, NPL, OAS3, OLFM2, OLFM4, ORC5, OSR2, PAK5, PARP12, PARP14,
PARP9, PCDH9, PDGFD, PEX1, PFKFB2, PI4KB, PIK3R1, PLAGL2, PLD6, PMS2, PNMA8A, POLH, PPP1R3C, PRDM4, PRMT8, PRPSAP2, PRRG4, PTEN, PXMP4, RAB30, RAB7B, RAF1, RALGAPA2, RARB, RASD2,
RASSF4, RBM43, RETREG1, RFX2, RGS2, RP11-385D13.1, SAA1, SAA2, SAMD9L, SAMM50, SASH1, SCD5, SCN4B, SDHD, SDR42E1, SERPINB13, SERPINB7, SESN1, SFMBT2, SHFL, SLC1A2, SLC2A12, SLC34A2, SLC6A9, SMARCA2,
SMCR8, SMG8, SMIM10L2A, SMIM7, SMO, SNX18, SOD2, SPRY3, SPSB1, SPX, ST6GAL1, STAT1, STOX2, SUOX, SYBU, SYNPO2, SYNRG, SYTL2, TCF4, TENT5A, TENT5B, TIGAR, TIMM23, TINCR, TLR3,
TM7SF3, TP53AIP1, TRAF3, TRAFD1, TRIM16L, TRIM22, TRIM6, TSPYL2, UBAC1, UBP1, UGT2B17, USP2, VAV3, VMA12, WHAMM, WHRN, XPC, ZDHHC8BP, ZKSCAN5, ZNF197, ZNF468, ZNF761, ZNF773, ZNFX1, ZSCAN31
